Organism: Homo sapiens
Source: Enrichr library LINCS L1000 Chem Pert
Set type: genes differentially expressed after treatment with a drug or compound
Resource: https://clue.io/

Up-regulated or higher (147):
- ATP6V1A (ATPase H+ transporting V1 subunit A)
- TM4SF1 (transmembrane 4 L six family member 1)
- ZXDC (ZXD family zinc finger C)
- TAF1A (TATA-box binding protein associated factor, RNA polymerase I subunit A)
- PTPRC (protein tyrosine phosphatase receptor type C)
- CXCR5 (C-X-C motif chemokine receptor 5)
- RTN3 (reticulon 3)
- NRP1 (neuropilin 1)
- C5 (complement C5)
- KDM3A (lysine demethylase 3A)
- MAPKBP1 (mitogen-activated protein kinase binding protein 1)
- NR0B2 (nuclear receptor subfamily 0 group B member 2)
- TAOK1 (TAO kinase 1)
- ITIH4 (inter-alpha-trypsin inhibitor heavy chain 4)
- ZNRF4 (zinc and ring finger 4)
- ZWINT (ZW10 interacting kinetochore protein)
- CDK10 (cyclin dependent kinase 10)
- DDX28 (DEAD-box helicase 28)
- AGO2 (argonaute RISC catalytic component 2)
- PTGES (prostaglandin E synthase)
- ASPA (aspartoacylase)
- BTNL2 (butyrophilin like 2)
- ARHGAP33 (Rho GTPase activating protein 33)
- B4GALNT1 (beta-1,4-N-acetyl-galactosaminyltransferase 1)
- HCG4B (HLA complex group 4B)
- ZSCAN2 (zinc finger and SCAN domain containing 2)
- BAX (BCL2 associated X, apoptosis regulator)
- AKR1C3 (aldo-keto reductase family 1 member C3)
- CDC14A (cell division cycle 14A)
- IDUA (alpha-L-iduronidase)
- P4HA2 (prolyl 4-hydroxylase subunit alpha 2)
- BICD1 (BICD cargo adaptor 1)
- GAPDH (glyceraldehyde-3-phosphate dehydrogenase)
- ZWILCH (zwilch kinetochore protein)
- CPD (carboxypeptidase D)
- CLU (clusterin)
- PRNP (prion protein (Kanno blood group))
- KIF5C (kinesin family member 5C)
- NOTCH1 (notch receptor 1)
- APOOL (apolipoprotein O like)
- ARHGAP35 (Rho GTPase activating protein 35)
- PLCE1 (phospholipase C epsilon 1)
- RAD50 (RAD50 double strand break repair protein)
- MARS1 (methionyl-tRNA synthetase 1)
- DLGAP2 (DLG associated protein 2)
- FAIM (Fas apoptotic inhibitory molecule)
- AP2S1 (adaptor related protein complex 2 subunit sigma 1)
- CCND3 (cyclin D3)
- KLHL26 (kelch like family member 26)
- LHCGR (luteinizing hormone/choriogonadotropin receptor)
- FBLN1 (fibulin 1)
- HSPG2 (heparan sulfate proteoglycan 2)
- ECH1 (enoyl-CoA hydratase 1)
- IMPG1 (interphotoreceptor matrix proteoglycan 1)
- MAPRE3 (microtubule associated protein RP/EB family member 3)
- CYP51A1 (cytochrome P450 family 51 subfamily A member 1)
- NOS3 (nitric oxide synthase 3)
- TOR1AIP1 (torsin 1A interacting protein 1)
- ALDH7A1 (aldehyde dehydrogenase 7 family member A1)
- BTF3P11 (basic transcription factor 3 pseudogene 11)
- ETF1 (eukaryotic translation termination factor 1)
- TAF4 (TATA-box binding protein associated factor 4)
- IRS4 (insulin receptor substrate 4)
- CARMIL1 (capping protein regulator and myosin 1 linker 1)
- SLC35A1 (solute carrier family 35 member A1)
- KCNK10 (potassium two pore domain channel subfamily K member 10)
- UCP3 (uncoupling protein 3)
- DDB1 (damage specific DNA binding protein 1)
- COPS8 (COP9 signalosome subunit 8)
- IFT81 (intraflagellar transport 81)
- NRTN (neurturin)
- APOE (apolipoprotein E)
- TAOK2 (TAO kinase 2)
- SYK (spleen associated tyrosine kinase)
- ZSCAN5A (zinc finger and SCAN domain containing 5A)
- CLIP1 (CAP-Gly domain containing linker protein 1)
- ENDOU (endonuclease, poly(U) specific)
- ARL8B (ARF like GTPase 8B)
- DTL (denticleless E3 ubiquitin protein ligase adapter)
- FBXL12 (F-box and leucine rich repeat protein 12)
- ADCY9 (adenylate cyclase 9)
- CASP10 (caspase 10)
- TBC1D13 (TBC1 domain family member 13)
- GP9 (glycoprotein IX platelet)
- ATRX (ATRX chromatin remodeler)
- NPM3 (nucleophosmin/nucleoplasmin 3)
- ATXN10 (ataxin 10)
- OR2B2 (olfactory receptor family 2 subfamily B member 2)
- ABI3BP (ABI family member 3 binding protein)
- AP1S1 (adaptor related protein complex 1 subunit sigma 1)
- TBC1D1 (TBC1 domain family member 1)
- AKR1B1 (aldo-keto reductase family 1 member B)
- CDC45 (cell division cycle 45)
- ZNF821 (zinc finger protein 821)
- LAP3 (leucine aminopeptidase 3)
- CCDC91 (coiled-coil domain containing 91)
- EN1 (engrailed homeobox 1)
- ZKSCAN4 (zinc finger with KRAB and SCAN domains 4)
- ZSWIM1 (zinc finger SWIM-type containing 1)
- TCF12 (transcription factor 12)
- ATP2B3 (ATPase plasma membrane Ca2+ transporting 3)
- LMX1B (LIM homeobox transcription factor 1 beta)
- ODR4 (odr-4 GPCR localization factor homolog)
- ITGB5 (integrin subunit beta 5)
- CAPN10 (calpain 10)
- ATP11A (ATPase phospholipid transporting 11A)
- AVEN (apoptosis and caspase activation inhibitor)
- RELB (RELB proto-oncogene, NF-kB subunit)
- KRT5 (keratin 5)
- TAX1BP1 (Tax1 binding protein 1)
- JPT2 (Jupiter microtubule associated homolog 2)
- TRPM3 (transient receptor potential cation channel subfamily M member 3)
- PTGDR (prostaglandin D2 receptor)
- FAM53C (family with sequence similarity 53 member C)
- ARID5B (AT-rich interaction domain 5B)
- NPRL3 (NPR3 like, GATOR1 complex subunit)
- ZSWIM8 (zinc finger SWIM-type containing 8)
- CHI3L1 (chitinase 3 like 1)
- HUS1 (HUS1 checkpoint clamp component)
- ITPR1 (inositol 1,4,5-trisphosphate receptor type 1)
- KCNK1 (potassium two pore domain channel subfamily K member 1)
- FOSL2 (FOS like 2, AP-1 transcription factor subunit)
- PAX4 (paired box 4)
- PUDP (pseudouridine 5'-phosphatase)
- ANXA11 (annexin A11)
- ZSCAN18 (zinc finger and SCAN domain containing 18)
- NRSN2 (neurensin 2)
- DHRS12 (dehydrogenase/reductase 12)
- ABI2 (abl interactor 2)
- COPS7B (COP9 signalosome subunit 7B)
- BRD3OS (BRD3 opposite strand)
- KCNMA1 (potassium calcium-activated channel subfamily M alpha 1)
- DNAJC6 (DnaJ heat shock protein family (Hsp40) member C6)
- KCND3 (potassium voltage-gated channel subfamily D member 3)
- CEP76 (centrosomal protein 76)
- ATP5F1D (ATP synthase F1 subunit delta)
- TLL2 (tolloid like 2)
- LSM14A (LSM14A mRNA processing body assembly factor)
- TG (thyroglobulin)
- CCND2 (cyclin D2)
- AMDHD2 (amidohydrolase domain containing 2)
- FOXC2 (forkhead box C2)
- EI24 (EI24 autophagy associated transmembrane protein)
- AK2 (adenylate kinase 2)
- PROM1 (prominin 1)
- PRAF2 (PRA1 domain family member 2)
- NR4A3 (nuclear receptor subfamily 4 group A member 3)

Down-regulated or lower (94):
- AAK1 (AP2 associated kinase 1)
- AASDHPPT (aminoadipate-semialdehyde dehydrogenase-phosphopantetheinyl transferase)
- ABCD1 (ATP binding cassette subfamily D member 1)
- ACAA1 (acetyl-CoA acyltransferase 1)
- ADCY2 (adenylate cyclase 2)
- ADGRB3 (adhesion G protein-coupled receptor B3)
- ADM (adrenomedullin)
- AGBL2 (AGBL carboxypeptidase 2)
- AK2 (adenylate kinase 2)
- ALAD (aminolevulinate dehydratase)
- ALOX15B (arachidonate 15-lipoxygenase type B)
- ANK3 (ankyrin 3)
- ARF1 (ARF GTPase 1)
- ARHGAP25 (Rho GTPase activating protein 25)
- ARID4B (AT-rich interaction domain 4B)
- ARPC1A (actin related protein 2/3 complex subunit 1A)
- ATP2A3 (ATPase sarcoplasmic/endoplasmic reticulum Ca2+ transporting 3)
- ATP2C1 (ATPase secretory pathway Ca2+ transporting 1)
- ATP6V1D (ATPase H+ transporting V1 subunit D)
- ATP6V1E1 (ATPase H+ transporting V1 subunit E1)
- ATXN7L1 (ataxin 7 like 1)
- AURKA (aurora kinase A)
- B3GALT1 (beta-1,3-galactosyltransferase 1)
- B4GALT7 (beta-1,4-galactosyltransferase 7)
- BABAM2 (BRISC and BRCA1 A complex member 2)
- BBIP1 (BBSome interacting protein 1)
- BCAT2 (branched chain amino acid transaminase 2)
- BLOC1S1 (biogenesis of lysosomal organelles complex 1 subunit 1)
- C22orf31 (chromosome 22 open reading frame 31)
- C3 (complement C3)
- CASKIN2 (CASK interacting protein 2)
- CASP10 (caspase 10)
- CASP2 (caspase 2)
- CCNK (cyclin K)
- CCT3 (chaperonin containing TCP1 subunit 3)
- CD58 (CD58 molecule)
- CD6 (CD6 molecule)
- CD7 (CD7 molecule)
- CDC14B (cell division cycle 14B)
- CENPC (centromere protein C)
- CHL1 (cell adhesion molecule L1 like)
- CHN2 (chimerin 2)
- CLN3 (CLN3 lysosomal/endosomal transmembrane protein, battenin)
- CRB1 (crumbs cell polarity complex component 1)
- DDR1 (discoidin domain receptor tyrosine kinase 1)
- DECR1 (2,4-dienoyl-CoA reductase 1)
- DICER1 (dicer 1, ribonuclease III)
- DNM3 (dynamin 3)
- DSCC1 (DNA replication and sister chromatid cohesion 1)
- EGFR (epidermal growth factor receptor)
- EIF2B3 (eukaryotic translation initiation factor 2B subunit gamma)
- ELF5 (E74 like ETS transcription factor 5)
- ELP5 (elongator acetyltransferase complex subunit 5)
- EML3 (EMAP like 3)
- EPRS1 (glutamyl-prolyl-tRNA synthetase 1)
- EVA1B (eva-1 homolog B)
- EXOSC4 (exosome component 4)
- FADS3 (fatty acid desaturase 3)
- FAT1 (FAT atypical cadherin 1)
- FDPS (farnesyl diphosphate synthase)
- FGA (fibrinogen alpha chain)
- FOXG1 (forkhead box G1)
- GAD1 (glutamate decarboxylase 1)
- GFPT1 (glutamine--fructose-6-phosphate transaminase 1)
- GNPDA1 (glucosamine-6-phosphate deaminase 1)
- GOLGA7 (golgin A7)
- GTF2E2 (general transcription factor IIE subunit 2)
- HAMP (hepcidin antimicrobial peptide)
- HESX1 (HESX homeobox 1)
- HSPH1 (heat shock protein family H (Hsp110) member 1)
- ICAM3 (intercellular adhesion molecule 3)
- IL1B (interleukin 1 beta)
- KDSR (3-ketodihydrosphingosine reductase)
- KXD1 (KxDL motif containing 1)
- LYRM1 (LYR motif containing 1)
- MAPKAPK2 (MAPK activated protein kinase 2)
- MELK (maternal embryonic leucine zipper kinase)
- NUS1P3 (NUS1 pseudogene 3)
- OARD1 (O-acyl-ADP-ribose deacylase 1)
- OXCT1 (3-oxoacid CoA-transferase 1)
- PCM1 (pericentriolar material 1)
- PIN1 (peptidylprolyl cis/trans isomerase, NIMA-interacting 1)
- PRR5 (proline rich 5)
- QTMAN (queuosine-tRNA mannosyltransferase)
- RECK (reversion inducing cysteine rich protein with kazal motifs)
- RFC2 (replication factor C subunit 2)
- RPN1 (ribophorin I)
- SATB1 (SATB homeobox 1)
- SESN1 (sestrin 1)
- SH3BP5 (SH3 domain binding protein 5)
- SNHG20 (small nucleolar RNA host gene 20)
- SOX11 (SRY-box transcription factor 11)
- STAT5B (signal transducer and activator of transcription 5B)
- XBP1 (X-box binding protein 1)

Gene list: CPC006 A549 6H-su11652-10.0
